# CPC014 MCF7 24H-ei-332-10.0

Organism: Homo sapiens
Source: Enrichr library LINCS L1000 Chem Pert
Set type: genes differentially expressed after treatment with a drug or compound
Resource: https://clue.io/

Up-regulated or higher (91):
- ABCA5 (ATP binding cassette subfamily A member 5)
- ACO2 (aconitase 2)
- ACSBG1 (acyl-CoA synthetase bubblegum family member 1)
- ADA (adenosine deaminase)
- ADAP1 (ArfGAP with dual PH domains 1)
- AFM (afamin)
- AGK (acylglycerol kinase)
- AK2 (adenylate kinase 2)
- AKR1C1 (aldo-keto reductase family 1 member C1)
- ANP32A (acidic nuclear phosphoprotein 32 family member A)
- APEH (acylaminoacyl-peptide hydrolase)
- APOBEC3A (apolipoprotein B mRNA editing enzyme catalytic subunit 3A)
- APOC1 (apolipoprotein C1)
- APOE (apolipoprotein E)
- ARID4A (AT-rich interaction domain 4A)
- ARID5B (AT-rich interaction domain 5B)
- ARPC2 (actin related protein 2/3 complex subunit 2)
- ASCL3 (achaete-scute family bHLH transcription factor 3)
- ASMTL (acetylserotonin O-methyltransferase like)
- ASPN (asporin)
- ATP6V0E1 (ATPase H+ transporting V0 subunit e1)
- BATF (basic leucine zipper ATF-like transcription factor)
- BHLHE40 (basic helix-loop-helix family member e40)
- BLNK (B cell linker)
- BLOC1S1 (biogenesis of lysosomal organelles complex 1 subunit 1)
- BNC2 (basonuclin zinc finger protein 2)
- CALM1 (calmodulin 1)
- CASKIN2 (CASK interacting protein 2)
- CASP6 (caspase 6)
- CCHCR1 (coiled-coil alpha-helical rod protein 1)
- CCL5 (C-C motif chemokine ligand 5)
- CD47 (CD47 molecule)
- CEP104 (centrosomal protein 104)
- CLEC4A (C-type lectin domain family 4 member A)
- CLTB (clathrin light chain B)
- CPOX (coproporphyrinogen oxidase)
- CRB1 (crumbs cell polarity complex component 1)
- CREB3L1 (cAMP responsive element binding protein 3 like 1)
- DICER1 (dicer 1, ribonuclease III)
- DNAH6 (dynein axonemal heavy chain 6)
- DNAI2 (dynein axonemal intermediate chain 2)
- DPY19L4 (dpy-19 like 4)
- DSG2 (desmoglein 2)
- DUSP22 (dual specificity phosphatase 22)
- DYRK1B (dual specificity tyrosine phosphorylation regulated kinase 1B)
- EDA2R (ectodysplasin A2 receptor)
- EHMT1 (euchromatic histone lysine methyltransferase 1)
- FOXI1 (forkhead box I1)
- GAA (alpha glucosidase)
- GAPDH (glyceraldehyde-3-phosphate dehydrogenase)
- GNL3L (G protein nucleolar 3 like)
- GOSR1 (golgi SNAP receptor complex member 1)
- GUF1 (GTP binding elongation factor GUF1)
- HESX1 (HESX homeobox 1)
- HIGD2A (HIG1 hypoxia inducible domain family member 2A)
- HNRNPH2 (heterogeneous nuclear ribonucleoprotein H2)
- HRC (histidine rich calcium binding protein)
- HSPH1 (heat shock protein family H (Hsp110) member 1)
- IGHM (immunoglobulin heavy constant mu)
- IL13RA1 (interleukin 13 receptor subunit alpha 1)
- JPT2 (Jupiter microtubule associated homolog 2)
- KIRREL1 (kirre like nephrin family adhesion molecule 1)
- MELK (maternal embryonic leucine zipper kinase)
- MISP (mitotic spindle positioning)
- NAXD (NAD(P)HX dehydratase)
- NVL (nuclear VCP like)
- NXT1 (nuclear transport factor 2 like export factor 1)
- PARM1 (prostate androgen-regulated mucin-like protein 1)
- PDLIM2 (PDZ and LIM domain 2)
- PLCB3 (phospholipase C beta 3)
- PMM2 (phosphomannomutase 2)
- PNP (purine nucleoside phosphorylase)
- PPP1R17 (protein phosphatase 1 regulatory subunit 17)
- PROS1 (protein S)
- RAD50 (RAD50 double strand break repair protein)
- RASGRF1 (Ras protein specific guanine nucleotide releasing factor 1)
- REEP4 (receptor accessory protein 4)
- SH3BP5 (SH3 domain binding protein 5)
- SMC1A (structural maintenance of chromosomes 1A)
- SOX11 (SRY-box transcription factor 11)
- SPAG7 (sperm associated antigen 7)
- SYNGR3 (synaptogyrin 3)
- TAF1A (TATA-box binding protein associated factor, RNA polymerase I subunit A)
- USP14 (ubiquitin specific peptidase 14)
- WNT7A (Wnt family member 7A)
- WSB2 (WD repeat and SOCS box containing 2)
- ZNF287 (zinc finger protein 287)
- ZNF821 (zinc finger protein 821)
- ZNF83 (zinc finger protein 83)
- ZWINT (ZW10 interacting kinetochore protein)
- ZXDB (zinc finger X-linked duplicated B)

Down-regulated or lower (64):
PAX8 ATP8B2 ATP6V1D PTK2B FEV ASTN1 STAT5B HYOU1 AMD1 CYP51A1 FLAD1 SLC1A4 ACTB SATB1 MYL9 DHRS2 LAGE3 CFHR4 DSC2 CDH18 COL4A6 DEGS1 TJP1 DDX27 BCL6
GRID2 ERG TIMM17B GFI1B CES3 GRK3 ARHGDIB SLC14A2 RAB31 GUCY1A2 DYNC1LI2 ATP6V0C PRUNE1 FGF18 BMP10 SNCA DAXX COX7C GTF2E2 EPOR KLK13 REX1BD HHEX DUSP3 MAPK13
ATP2A3 NR2E3 ASS1 SACK1E C2CD5 RPN1 TFDP1 LSR PVR APOOL CD86 DMWD CDKL5 FLJ11292
